Outcomes Talazoparib Romidepsin Mbl2 GSE157434 2
Mus musculus, Enrichr library RNAseq Automatic GEO Signatures Mouse

Study: GSE157434
Set type: genes differentially expressed between conditions of a GEO RNA-seq study

Up-regulated or higher (250):
Abat, Abcb1b, Acad11, Acy3, Aen, Ak1, Aldh2, Aldh4a1, Alox5ap, Ampd3, Ank3, Anks1, Aox1, Ap3b2, Apaf1, Aplp2, Apobec1, Apobr, Por, Arl4d, Baiap2, Bax, BC034090, Bet1l, Bloc1s2,
Borcs8, Brpf3, Btbd19, Btg2, C1qtnf6, Caskin2, Cass4, Ccdc18, Ccng1, Ccr2, Ccr7, Cd163, Cd74, Cd79b, Cd80, Cd81, Cdkn1a, Ceacam1, Celf5, Ces2e, Ces2g, Cfap251, Chrnd, Ckmt1, Cngb1,
Col9a3, Colq, Cox6b2, Cpne2, Cpne5, Crybg2, Csf1, Csf2rb, Ctsd, Cyp26b1, Dact3, Dcaf4, Dcun1d3, Ddias, Ddit4l, Ddr1, Dennd2c, Des, Dglucy, Dnah11, Dntt, Draxin, Drc12, Eeig1, Lbp,
Ei24, Eif2d, Enc1, Eng, Ercc5, Esrrb, Exoc4, Ext1, Fam3b, Fas, Fbp1, Fbxw4, Fbxw9, Fcgr2b, Fcgrt, Fhl2, Frmd4b, Frmd8, Fuca1, Galnt6, Gja1, Glipr1, Gm10163, Gm12258, GM15662,
Gm15725, Gm4779, Gnaq, Got1l1, Gtse1, Hecw2, Hmcn2, Homer3, Ier5, Ifitm1, Ifng, Ift22, Igdcc4, Ikbke, Il18, Il2rb, Inka2, Iqsec2, Irf4, Isg20, Itga8, Itgam, Itpripl1, Kank2, Kif17,
Kif5a, Kif9, Lars2, Lgals3bp, Lgi1, Lrp1, Lrrc28, Lrrc32, Lsp1, Ly6c1, Lyz2, Man2b1, Map3k12, Marchf2, Mcam, Mdga1, Mdm2, Mdm4, Med12l, Megf11, Megf8, Micall2, Mx1, Myo3b, Myof,
Mzb1, Ncald, Nhsl3, Nkg7, Nme4, Notch1, Notch3, Nwd1, Olfml3, Padi2, Palm3, Pcyt1b, Pdrg1, Pgam1-ps2, Phf11b, Pidd1, Pierce1, Pik3r3, Pitpnm2, Plcl1, Pld4, Plxna1, Pmm1, Podnl1, Prkd2,
Prrg4, Pskh1, Ptger2, Ptgr1, Ptp4a3, Ptpn14, Ptrh1, Rab44, Rhbdf2, Rnf169, Robo3, RP24-560O24.2, Rps27l, Rsad2, Rtkn, S100a11, Samsn1, Scamp5, Scap, Septin3, Septin8, Sesn2, Slamf9, Slc12a7, Slc19a2,
Slc25a34, Slc37a2, Slfn10, Slit1, Snx20, Snx31, Sorbs1, Sp9, Spib, Spon2, St6galnac2, Ston2, Stox1, Susd6, Sytl1, Tanc1, Tasl, Tbc1d8, Tcn2, Tcstv2b, Tead1, Polk, Thrb, Thyn1, Tmem127,
Tmem176a, Tmem19, Tmem43, Tmem63b, Tmem64, Tmtc1, Tnfsf4, Tpp1, Trim11, Trim66, Trio, Trp53inp1, Tsc22d1, Tspan2, Tubb2b, Txnip, Uaca, Utrn, Vps41, Wdr35, Wtip, Zfp365, Zfp385a, Zmat3, Zxda

Down-regulated or lower (250):
A430005L14Rik, Aars1, Aarsd1, Aasdhppt, Acta2, Actb, Actg1, Actr3, Adi1, Adk, Akap10, Aldh18a1, Anp32a, Anp32b, Anp32e, Asns, Asxl1, Atf1, Atf4, Bard1, Bccip, Bdh1, Brd1, C1qbp, Carm1,
Cbx3, Ccdc124, Ccdc9, Cct7, Cd209c, Cd82, Cdca7, Cetn3, Cfap298, Chtop, Cmah, Cndp2, Cnn2, Cnot6l, Commd10, Coq3, Coro1a, Cpsf7, Cstf2, Ctcf, Cyp51, Dars1, Ddx39b, Dek, Desi2,
Dhodh, Dnph1, Dpysl2, Eef1d, Eif2s2, Eif2s3x, Eif3d, Eif4a2, Eif4e, Eif5a, Elavl4, Etv4, Exosc3, Ezh2, Ezr, Fdps, Fgd1, Fgf17, Fignl1, Fkbp4, Fmr1, Gabbr1, Gabpa, Gar1, Gars1,
Gata3, Gga3, Gm11427, Gm20708, Gm28551, Gm5641, Gm57858, Gm6161, Gm6505, Gm8991, Gtf2a1, H1f0, H2ac25, H2az1, H2bc27, H3f3b, Hirip3, Hmgb1, Hmgb2, Hmgb3, Hmgcs1, Hmgn5, Hnrnpa0, Hnrnpa2b1, Hnrnpa3,
Hnrnpd, Hspa9, Htatsf1, Iars1, Idh1, Ifrd1, Ikzf1, Ilf3, Ing5, Insig1, Kansl1l, Kif21b, Kpna1, Lactb2, Lap3, Lmnb1, Lsm14a, Lss, Luc7l, Luc7l2, Lyar, Mal2, Mars1, Mcrs1, Mex3b,
Micu2, Mrps18b, Msmo1, Mtfp1, Mthfd2, Mto1, Mtres1, Naa16, Nars1, Ncapd2, Nefh, Nelfa, Nrf1, Nfya, Noa1, Myc, Nsun2, Nudcd1, Nudcd3, Nus1, Or2y7, Orc3, Orc4, Pcbp1, Pcif1,
Pfkp, Pfn1, Phf6, Phgdh, Plk1, Pmvk, Poc1b, Pold2, Pou2f2, Ppa1, Ppa2, Ppp3cb, Prickle1, Prmt3, Prmt7, Psat1, Psip1, Psmb10, Psmb5, Ptcd2, Ptges3, Ptp4a1, Ptpn6, Puf60, Qdpr,
Qki, Qtman, Rad23b, Rae1, Ran, Rasgrp2, Rbl1, Rdh11, Rpia, Ruvbl1, Samd1, Sash3, Scd1, Scd2, Seh1l, Sla, Set, Sf3a1, Sf3a2, Shmt2, Sinhcaf, Slc1a4, Slc2a3, Slc39a10, Slc39a6,
Smad4, Smndc1, Smu1, Snrnp70, Snrpa, Snrpa1, Snupn, Sod2, Sp1, Sptssa, Sqle, Stag1, Stat1, Stip1, Sypl1, Taf15, Tars1, Tbce, Tbl1xr1, Tbl3, Tcf7, Tcp11l1, Tdp1, Tgfb1, Tmem97,
Tmpo, Lcp1, Trgc1, Trim59, Tti2, Ube2d3, Uchl5, Ufl1, Uimc1, Ung, Uqcc2, Usp1, Usp39, Usp5, Utp14a, Vars1, Vasp, Wdr5, Yars1, Ybx3, Ywhae, Zfp143, Zfp36l2, Zfp382, Zpbp
